# GPC2

Organism: Homo sapiens
Source: Harmonizome dataset CM4AI KOLF21J CRISPRi Gene Perturbation Atlas
Set type: gene perturbation
Association: gene-gene perturbation associations by differential expression of gene A following perturbation of gene B
Measurement: gene expression by RNA-seq

glypican 2.  (NCBI Entrez Gene Database, 221914)

Increased expression (240):
EFCAB12, CFAP54, OAZ3, TPPP, PAX7, CLDN23, MLANA, OXGR1, SH2D7, AGT, DPPA3, HIC1, RGS9BP, SLC36A2, ALX4, RAX, NFIX, SGPP2, ASCL2, SHBG, CCR6, TRIM77, SLC39A5, OLIG3, GPR26,
XCL2, PCDHB8, C6orf58, GLYAT, FOXR1, CASP4, SQSTM1, SLC25A41, PTGER1, TDRD9, OR2AJ1, SLC22A7, PITX3, GAD2, ZNF804B, EPHB4, FGF7, CD180, GPT, KRTAP13-4, KCNE1, OR2J2, CRX, ZGRF1, MYO1G,
RFX6, TREML1, NCCRP1, PTK6, PTGS2, CSNK2A3, PITX1, CRB1, CFAP73, MYEOV, GPR37L1, SPATC1, ABCA8, OSTN, LRRN4CL, DLK1, MOV10L1, PLD4, KIF5A, TMPRSS3, TMPRSS4, ATP5MGL, CCDC163, CLXN, SELP,
PTH1R, CMA1, AHCYL2, CD300LF, CEP170B, MS4A13, GJD2, PIWIL3, OAS1, OR5H2, PRB1, NTRK2, SLCO1B3, ELF1, LAX1, SLC5A8, PPBP, TUBA3E, ZNF280A, OR9H1, STK24, PGC, C1orf162, NR1I3, CATSPER1,
OR51B5, ZSWIM2, TNFRSF17, NXPE1, BTK, NPPA, SLC52A2, TRADD, NIPAL4, KCNF1, SLC6A13, C16orf78, APBB1IP, NUPR1, KCNN4, CYP1A1, CXCR6, GLYATL3, KCNK9, GAB4, OR56A4, CLDN34, CSTA, EFCAB9, AQP9,
VNN2, SEC14L3, TEKT5, HRCT1, GAS2L2, LAMB4, ETV3L, LMX1B, DKK1, CXorf58, NPY2R, C22orf39, RIIAD1, ZW10, ERVV-2, ZCCHC10, P2RX1, PATE4, SAMD5, ITGB3, NT5DC4, NTN5, CDH17, LHX2, OR52N2,
MAVS, VTCN1, OR6C75, RNF224, CLHC1, ZNF479, FOSB, MST1, HSPB8, C10orf90, GALNT15, MBOAT4, DBH, SLC7A4, NUTM2D, GP1BB, LRRC74A, PRR15L, GLT6D1, KIF4B, ADRA1B, TSPAN5, SLAIN1, UQCRQ, NUP88,
TRA2B, VSTM2L, GLRB, CFAP119, SPDYE16, GNG8, ETNPPL, XK, RNF166, TSEN54, STK17B, NUCB2, BID, UBAC1, TFPI2, UBE2O, PPP6R2, LRRC9, TLE5, C1QTNF3, CACNA1H, SNX22, SEZ6, CAMSAP3, MMACHC,
UPP2, PFN2, CLIP1, UTP14A, G3BP1, ERLEC1, DNAJB1, BRD7, MED26, TACR1, TLN2, PANK1, RPS6KA5, LANCL2, TGIF2, IQSEC1, RFX1, CRABP2, H3C6, CCDC134, DPPA4, IL20RA, KCNH7, PIN4, LAMA1,
ARMCX3, MRPL41, BRMS1L, FNDC4, CDC20, GPKOW, FBXO30, ZNF365, SIL1, CPS1, COQ4, MAN1C1, DYSF, EXOC3, TLL1

Decreased expression (122):
- VILL (villin like)
- ARHGAP26 (Rho GTPase activating protein 26)
- MAP10 (microtubule associated protein 10)
- PRSS3 (serine protease 3)
- PITPNM3 (PITPNM family member 3)
- NSL1 (NSL1 component of MIS12 kinetochore complex)
- CCM2L (CCM2 like scaffold protein)
- SCO2 (synthesis of cytochrome C oxidase 2)
- MAP3K5 (mitogen-activated protein kinase kinase kinase 5)
- DCUN1D1 (defective in cullin neddylation 1 domain containing 1)
- TGFB3 (transforming growth factor beta 3)
- CA7 (carbonic anhydrase 7)
- SPTLC3 (serine palmitoyltransferase long chain base subunit 3)
- TLK2 (tousled like kinase 2)
- ANKRD13C (ankyrin repeat domain 13C)
- TMT1B (thiol methyltransferase 1B)
- DHFR2 (dihydrofolate reductase 2)
- CADM3 (cell adhesion molecule 3)
- GOLM1 (golgi membrane protein 1)
- DLGAP3 (DLG associated protein 3)
- RADX (RPA1 related single stranded DNA binding protein, X-linked)
- LPCAT1 (lysophosphatidylcholine acyltransferase 1)
- SLC49A4 (solute carrier family 49 member 4)
- CRYZL2P-SEC16B (CRYZL2P-SEC16B readthrough)
- LINGO2 (leucine rich repeat and Ig domain containing 2)
- NEGR1 (neuronal growth regulator 1)
- NAPG (NSF attachment protein gamma)
- CUL9 (cullin 9)
- SPHK1 (sphingosine kinase 1)
- CD38 (CD38 molecule)
- MTTP (microsomal triglyceride transfer protein)
- RGPD5 (RANBP2 like and GRIP domain containing 5)
- A1CF (APOBEC1 complementation factor)
- PRB3 (proline rich protein BstNI subfamily 3)
- LY6L (lymphocyte antigen 6 family member L)
- FNDC7 (fibronectin type III domain containing 7)
- ARHGAP36 (Rho GTPase activating protein 36)
- NOD2 (nucleotide binding oligomerization domain containing 2)
- TBX22 (T-box transcription factor 22)
- PRDM7 (PR/SET domain 7)
- UCN (urocortin)
- CES3 (carboxylesterase 3)
- TSGA10IP (testis specific 10 interacting protein)
- DRP2 (dystrophin related protein 2)
- PTPN7 (protein tyrosine phosphatase non-receptor type 7)
- CTAGE9 (CTAGE family member 9)
- MOG (myelin oligodendrocyte glycoprotein)
- EPN3 (epsin 3)
- KANK4 (KN motif and ankyrin repeat domains 4)
- IMPDH1 (inosine monophosphate dehydrogenase 1)
- PPP1R14C (protein phosphatase 1 regulatory inhibitor subunit 14C)
- SLA (Src like adaptor)
- PIK3R6 (phosphoinositide-3-kinase regulatory subunit 6)
- RNF40 (ring finger protein 40)
- ENOPH1 (enolase-phosphatase 1)
- UROS (uroporphyrinogen III synthase)
- LRP6 (LDL receptor related protein 6)
- G0S2 (G0/G1 switch 2)
- SDCCAG8 (SHH signaling and ciliogenesis regulator SDCCAG8)
- ZBED3 (zinc finger BED-type containing 3)
- SART3 (spliceosome associated factor 3, U4/U6 recycling protein)
- SRSF12 (serine and arginine rich splicing factor 12)
- GAL3ST3 (galactose-3-O-sulfotransferase 3)
- GEMIN8 (gem nuclear organelle associated protein 8)
- CACNA1B (calcium voltage-gated channel subunit alpha1 B)
- RHBDL3 (rhomboid like 3)
- ETFBKMT (electron transfer flavoprotein subunit beta lysine methyltransferase)
- SPAG4 (sperm associated antigen 4)
- UPF3B (UPF3B regulator of nonsense mediated mRNA decay)
- SCUBE2 (signal peptide, CUB domain and EGF like domain containing 2)
- KCNJ3 (potassium inwardly rectifying channel subfamily J member 3)
- SOX10 (SRY-box transcription factor 10)
- DGKK (diacylglycerol kinase kappa)
- JRK (Jrk helix-turn-helix protein)
- TAF7 (TATA-box binding protein associated factor 7)
- OTOA (otoancorin)
- CDHR1 (cadherin related family member 1)
- GRIA3 (glutamate ionotropic receptor AMPA type subunit 3)
- TLCD5 (TLC domain containing 5)
- CEP164 (centrosomal protein 164)
- SYPL1 (synaptophysin like 1)
- RBKS (ribokinase)
- ZFX (zinc finger protein X-linked)
- ARFIP1 (ARF interacting protein 1)
- OTUD3 (OTU deubiquitinase 3)
- DHRSX (dehydrogenase/reductase X-linked)
- RANBP17 (RAN binding protein 17)
- ELP2 (elongator acetyltransferase complex subunit 2)
- SLC4A8 (solute carrier family 4 member 8)
- GPC2 (glypican 2)
- USP6 (ubiquitin specific peptidase 6)
- C15orf40 (chromosome 15 open reading frame 40)
- SLC13A4 (solute carrier family 13 member 4)
- TCP11L1 (t-complex 11 like 1)
- NOL8 (nucleolar protein 8)
- WDR20 (WD repeat domain 20)
- ZNF562 (zinc finger protein 562)
- RANGRF (RAN guanine nucleotide release factor)
- SEMG1 (semenogelin 1)
- MET (MET proto-oncogene, receptor tyrosine kinase)
- SV2A (synaptic vesicle glycoprotein 2A)
- HBS1L (HBS1 like translational GTPase)
- KANTR (KANTR integral membrane protein)
- PER3 (period circadian regulator 3)
- HCK (HCK proto-oncogene, Src family tyrosine kinase)
- SPG7 (SPG7 matrix AAA peptidase subunit, paraplegin)
- H2AZ2 (H2A.Z variant histone 2)
- SLC4A2 (solute carrier family 4 member 2)
- ACSL6 (acyl-CoA synthetase long chain family member 6)
- AQP4 (aquaporin 4)
- ATG16L2 (autophagy related 16 like 2)
- NIPSNAP3B (nipsnap homolog 3B)
- HMGXB4 (HMG-box containing 4)
- SUV39H2 (SUV39H2 histone lysine methyltransferase)
- ZDHHC11 (zDHHC palmitoyltransferase 11)
- RPLP0 (ribosomal protein lateral stalk subunit P0)
- RPL10 (ribosomal protein L10)
- P3H1 (prolyl 3-hydroxylase 1)
- LRGUK (leucine rich repeats and guanylate kinase domain containing)
- DNASE1L1 (deoxyribonuclease 1 like 1)
- LRRC42 (leucine rich repeat containing 42)
- DRAP1 (DR1 associated protein 1)
